Organism: Mus musculus (genes given as human orthologs)
Source: Harmonizome dataset RummaGEO Gene Perturbation Signatures
Set type: gene perturbation
Association: gene-gene perturbation associations by differential expression of genes across RNA-seq samples from NCBI GEO
Measurement: gene expression by RNA-seq

Increased expression (859):
ANP32E, MGAT1, RNF169, PPP1CA, MOB1A, TIMELESS, STAB1, AKAP13, TACC1, TRIM35, DTWD1, NHLRC2, MEF2D, SLMAP, CREBL2, SRSF3, ACLY, NEK7, OGDHL, ZBTB37, DDX10, PAPSS1, RMDN3, GNG12, NCDN,
ACACB, TSC22D3, MTPN, POGK, MCM6, ARHGAP31, ARHGEF1, FAM120A, ERN1, CCDC167, HDIP1, STARD8, FAM168A, TMX1, MARS1, LRCH3, TPRKB, HSPA14, TRAPPC3, ZMYM6, SEPTIN6, RAD9B, GNS, C6orf120, CYB5R5,
HELLS, DMRTA1, LNPEP, PLXNA3, TRANK1, CYC1, ZNF354C, BBS1, STK24, INPP5F, RNF111, CDS2, DLC1, C4orf46, VPS13C, USP27X, RASGEF1B, MEF2C, KDSR, THAP12, CLN8, BLTP1, NBEAL1, SGPP1, TIMM29,
KANSL1, ATRN, HSPD1, ADAMTS15, R3HDM4, NFX1, EPS15L1, GIGYF1, PFKL, SETD2, CYB5A, MBNL1, DRD4, SRGAP3, RYK, GAS7, RASSF8, TRIT1, CRY2, LAS1L, RAC1, SLC20A1, LTA4H, IKBKB, PHKA1,
GDI1, ARID5A, LMO4, SLC12A2, G6PD, ZBTB33, ZMYND11, NEO1, ABCA5, LMNB1, WNK3, GRN, TIPARP, SRGAP2, LRPPRC, DLK1, CMAS, UBA3, HOOK3, TTC7B, EXT2, TUBGCP5, ELAVL1, ASZ1, POLR2M,
IGFBP2, ATP6AP2, APPL2, BMP2K, ATP2B1, SRSF10, RHBDF2, BAHCC1, RNASE12, FCHSD2, MYO9B, LRRC40, TSPYL2, ZGRF1, RBPJ, APPL1, SMAD2, PLCB3, NFKBIA, UHRF2, LAMA1, TMTC3, RALB, KDM5A, AGO3,
RNF114, ZNF445, SMYD4, ETV3, UNC13B, MMAA, LONP1, NCOA2, SOX9, TMEM200B, APMAP, ITPR1, GTPBP8, MOB4, PSAT1, FBXO15, NFAT5, IER2, HIVEP3, IGF2R, C18orf54, EPAS1, PRKD3, IPO7, CYRIB,
MINDY2, DUS3L, SMAD5, BNIP3L, PRDX2, ZXDC, EIF2S3, ACTN3, PARD3, CNBP, TM9SF1, ARAF, PSMG4, TERF2IP, ELF1, SLC7A1, FN1, CPOX, TLE2, FASTKD1, ZUP1, LIG1, PTPRE, NDUFAF4, LGMN,
RCBTB1, GAB1, COPS8, F11R, FAM91A1, SLC3A2, ZFYVE21, TRAK2, ZC3H13, ORC4, STARD7, USP48, ZFR2, AGPAT4, LMLN, ZNF623, CCND2, MCM10, SMCHD1, PPRC1, MRPL21, SESTD1, NAB1, WDR3, ZDHHC18,
SLC30A7, NUP54, BRK1, WIPF3, BAHD1, POFUT4, ARHGEF12, ESF1, S100PBP, CASP8AP2, IWS1, PIP4P1, PLEKHG1, DAAM2, UXS1, NISCH, MAP3K2, FRS2, PPP1R12A, SNX7, HACE1, SLC7A6, EPRS1, RAB24, PTS,
ILKAP, MLXIPL, PRPF19, HMGXB3, CTPS1, DCLRE1A, VPS8, EVL, EXOC1, SAMM50, LEPROT, SSR1, RNF130, UGGT1, SLC16A1, SCAF11, NR1D2, EIF2AK4, TCF25, DNMT1, CTNNAL1, ALDH18A1, NIBAN3, SCAF8, FRMD6,
LNX1, PIK3R4, SLC7A4, PCGF5, ALG10, CNOT6L, PLEKHB2, ATRIP, CTTN, MCMDC2, DOCK3, COA7, CDC42SE2, ZNF462, CYTH3, TIA1, SELENOO, VPS13D, NAA35, FUCA2, SLC28A1, PPP2CA, PPP2R1A, TMED9, TRIM44,
PRKDC, NCOA3, TOMM20, USF2, PDLIM5, VDR, MPV17L2, OR52W1, ETNK2, ABCC5, C2CD5, GNAS, TTYH1, PROS1, ANP32B, PWP2, INTS2, SESN1, STX4, C14orf39, MBTD1, YWHAG, DVL3, KIDINS220, ZBTB41,
EIF2S2, SYS1, ACADSB, RIMS2, RRN3, TARS1, CYP4V2, GLCE, SLC7A5, FZD3, DBT, CDC42BPB, HNRNPUL2, ZMYM3, NR5A1, USP22, SPAAR, PLXND1, HDHD5, TASOR, ATP1B1, OXA1L, RAB35, SLF2, PTPRA,
PIK3C2A, CTSD, TARDBP, GPR137C, ZCWPW1, ADCK1, MYO5A, SGK1, RECK, TAB1, ABL2, CYFIP1, EID1, TALDO1, ADD3, ATM, SLC45A4, LTBP1, ABTB2, ZNF106, KIF5A, KLHL9, TAF4B, PEX5, PRICKLE1,
CPSF7, STX12, EHMT1, REEP1, DDX55, CDC42BPA, ZCCHC4, KDM7A, ROCK2, GARS1, LUC7L, EXTL3, ABCD2, DSEL, ADAM10, VRK1, ZFAND5, NDOR1, DIAPH2, TRIM32, SLC24A5, TNFRSF1A, PC, NTN4, TMEM185B,
SYT14, IDH3G, IARS1, PUS7, PTBP3, KCNT1, METTL1, MAPK14, TBC1D9B, NIPSNAP2, HPS3, DMXL1, RPL7L1, AGGF1, EFNA2, YTHDF1, TAB3, XPO1, MYBBP1A, RAB14, RASSF2, DICER1, IL17C, CTNNB1, SF3B3,
DOCK6, TEX13B, MSH4, RAB18, COG3, RSL1D1, EPG5, ZNF385B, DHODH, COL27A1, CLN5, RAP1GDS1, DDOST, USP9X, USP33, NOTCH2, UBE4A, SPG11, HTRA1, PORCN, ATP1A1, FAM241A, INTS8, TCF3, ATP1B2,
POU2F2, USP54, STIM2, RPRD1A, INTS3, PRKCI, AXL, PSAP, METTL13, GCLC, USO1, PLEKHM3, TRIM23, STXBP1, HDAC6, FBXO11, SLC35G1, ALDH6A1, PRRC2B, TNFSF9, USP36, OSBPL11, ZBTB20, TPP1, ZDHHC21,
PAOX, MIA2, POLR3B, KIF7, ASXL2, SLC49A4, SLC2A2, SRCAP, CLSTN1, FBXO3, FCHO2, CPSF6, PNISR, ALYREF, WT1, ELK4, CELF2, CELF1, ADGRL1, DCP2, SESN2, MAT2B, MAT2A, IL6ST, VPS33A,
GRHPR, EEIG1, RCN3, DDX41, HIF1A, ARPC3, CUL7, ICE1, TTF2, NCAPG2, AFG2B, NUP210, SNX6, RHOA, AMIGO1, KCNH2, DYRK1A, TUBGCP3, ALDH2, DDI2, TMEM208, ANKRD17, BRMS1L, QSER1, KIF21A,
LUC7L2, LPIN2, PPP1R9A, TTC8, LRP6, CLASP2, AAGAB, LUC7L3, DOCK1, GLUD1, CPT1A, USP28, LRP10, GNL3, CLCN7, LARP4, SRFBP1, AKT1, FAM53A, MORF4L2, SFPQ, SNRPE, BOD1L1, UBR2, EML5,
PHYH, DOCK11, MYH9, FUBP3, PDCD7, SLC44A2, ATP11B, TWF1, RAPH1, COQ2, METTL27, SOCS6, FYN, LETMD1, ABAT, EIF2A, USP26, ALG1, ZCCHC9, GLG1, PEX19, TENT2, UROD, MYO1D, TSR2,
PIGS, CRTC1, RALGAPA2, HMG20A, SRSF6, HMGCL, C5orf24, RNF20, PPP4R3A, SLC11A2, IVD, MFGE8, VPS16, RAB3B, ZBTB35, CBFA2T2, TNKS2, KCTD3, ISOC1, ECE1, KCTD12, PRSS33, PRIM1, RBAK, RPS3,
ERRFI1, DOCK7, GCA, DBP, ELAC1, FMNL3, METAP1D, MAP3K4, FUBP1, PLA2G4A, TBC1D2B, P3H4, GRAMD1A, KIF5B, TXN, ESCO2, USP40, IPO8, YTHDC2, ARPC1B, ADGRG1, ZYX, EXOC5, SEC22B, LITAF,
ARFIP2, HSPG2, CNIH1, EIF4EBP2, ATAD5, GPCPD1, ITGA6, DGKE, ELAVL2, DHX33, JAM3, SERINC1, ZNF449, MSH6, ATP13A1, FRMPD1, WDR41, MKI67, MAPKAPK2, RAF1, TSEN15, ATP8B2, STRA8, POLR2B, GLS,
RNF2, CBX5, EIF2B3, ANAPC1, SZT2, SGPL1, SCAP, ATF4, PNPLA6, WDFY2, IKBKG, MEF2A, CHD8, ZDHHC13, HSD17B11, EPB41, PRSS50, MTMR1, ANKFY1, ID4, NADK, PATL1, OSTF1, TTC13, PIP4K2C,
DUSP11, FLRT1, UTP20, CLCN5, NXF3, PIDD1, ACAP2, ARK2N, RPA3, DHRS7, RDH13, ANAPC4, TSN, KLHL22, NCAPH2, TBC1D7, MCM4, PLOD3, TATDN2, RICTOR, TESMIN, RNF217, CSNK2A1, CITED2, BACE1,
SF3B1, OCRL, PNMA8A, JAK1, DDB2, KMT2C, ZFC3H1, UBQLN2, PPFIBP1, SHPRH, ATF6, ATOSA, PPP1R15A, AMFR, WDR59, CERS2, KLHL23, ASPA, CDK2AP2, RAB34, NLK, TAF2, ADI1, BTG3, DEGS1,
LAMTOR3, GCNT4, RCAN1, PHC3, RBM5, RPS6KB1, DDHD2, LONRF3, NR2C2, RBM39, SIRT1, HPSE2, TMEM101, VPS51, REST, CCNT2, MYZAP, KIAA0232, GATM, DGUOK, UQCC6, ABCC1, CDC37L1, TYRO3, MBOAT7,
FOXN2, PWWP3B, SBNO2, TAF4, ZKSCAN2, RELCH, N4BP2L1, GARRE1, AFG3L2, U2SURP, OTUD5, CWC22, DDX3X, SENP5, OLA1, NFATC3, TPR, ICOSLG, NSD1, FOXJ3, EDN1, FXYD6, ZCCHC14, NUCKS1, SCAI,
SNAPC1, CLIC4, ATP6AP1, SKIL, CLU, NUS1, ZC3H7B, ADD1, CPE, CD2AP, ADAR, CD81, HK2, MID2, BCLAF1, BAG2, CPNE3, CCNH, ZNF518A, STRN, TDP2, NARS1, ARPC5, SLC35D1, PHTF2,
ALDH7A1, ANKIB1, SRRM1, CNNM2, ZYG11B, HP1BP3, HDGFL3, COMMD7, PARVB, FOSL2, PABPC4, IGF1R, NPR1, ADK, PTK7, GTF2H3, EID2, KIAA1210, JAK2, MED4, LMAN1, TEAD1, IBTK, ATG16L1, GGCX,
MICU2, TMED2, MGME1, PRKACB, TTYH2, LIPA, PHF20L1, ARHGAP32, TMEM35A, SRSF2, KCND3, GALNT1, CNNM3, TAF8, CYB5R3, TMEM184B, GRPEL2, NDUFA10, ITSN1, TPBGL, KIAA1217, PSMD5, CHD6, CUTA, HUWE1,
YARS1, BMPR2, CNTROB, TXLNG, SEMA6D, DNMBP, MIMS2, DAZL, SPNS1

Decreased expression (611):
ABCB9, ABCD1, ABCF2, ABHD17B, ACRBP, ACTR10, ACTR1A, ADAM30, ADAM32, ADAMTSL4-AS2, ADAP1, ADCY10, ADISSP, AGPAT1, AGTPBP1, ALDH3B1, ALOX5, AMMECR1L, ANGEL1, ANKMY1, ANKRD42, ANKRD49, ANKRD53, ANKRD55, AP3D1,
AQP11, ARC, ARID3B, ARL2BP, ARSA, ART3, ART5, ASB15, ASCC1, ASH2L, ASTE1, ASXL1, ATG9A, ATOH8, ATP1B3, ATP5PF, ATP6V1E2, ATP8B3, ATP9B, ATXN1L, AURKA, BAIAP2, BAP1, BBOF1, BCO1,
BEAN1, BIRC5, BMERB1, BOLA1, BRAP, BRD2, BRD3, BRMS1, BSCL2, BSPRY, BTBD1, BTBD16, BTF3, BTRC, C11orf91, C11orf97, C16orf86, C19orf67, C1orf56, C1orf94, C1QTNF4, C6orf136, C7orf57, C8orf88, CACNA1A,
CACNA1H, CAGE1, CAMK2N1, CAMSAP1, CAPN11, CATSPERZ, CCDC136, CCDC146, CCDC158, CCDC171, CCDC178, CCDC180, CCDC181, CCDC192, CCDC196, CCDC24, CCDC30, CCDC33, CCDC38, CCDC40, CCDC42, CCDC60, CCDC83, CCDC87, CCDC88A,
CCDC89, CCDC92, CCNA1, CCNB1, CCNK, CCNYL1, CCT6B, CCT7, CDCA2, CDCA3, CDH13, CDK19, CDKN2C, CENPE, CENPU, CEP120, CEP128, CEP164, CEP89, CETN1, CFAP161, CFAP206, CFAP221, CFAP36, CFAP45,
CFAP52, CFAP57, CFAP61, CFAP69, CFAP73, CFAP91, CFAP95, CFAP97, CIRSR, CIZ1, CKAP2L, CLPX, COL14A1, COMMD1, COMP, COXFA4L3, CPT1B, CPTP, CREM, CRIP2, CRLF1, CSNK1D, CSNK2B, CTNNBL1, DCAF12,
DCAF7, DCP1B, DCUN1D4, DDI1, DDO, DDX49, DEDD, DHX30, DHX58, DKKL1, DMRTB1, DNAAF1, DNAAF11, DNAAF19, DNAAF3, DNAH12, DNAH17, DNAH6, DNAI1, DNAI3, DNAI4, DNAJB1, DNAJB14, DNAJB9, DNAJC5G,
DNALI1, DPEP3, DPY19L2, DPY30, DRC1, DRC2, DRC3, DRC5, DRC7, DYNC2I1, DYNLRB2, DYRK3, EFCAB6, EFHD1, EHBP1L1, EID3, EIF3B, ELAPOR1, ELOF1, ENKUR, ENTHD1, ENTPD1, EPYC, ERO1B, ESPL1,
EXOSC3, FAAP100, FAM131A, FAM151B, FAM170A, FAM178B, FAM186B, FAM194C, FAM217A, FAM221B, FAM229B, FAM50B, FAM89B, FANK1, FBP1, FBXO36, FEM1C, FGD2, FHOD1, FMN1, G6PC3, GABARAP, GALK2, GALNT3, GBF1,
GDE1, GGN, GGNBP2, GIT1, GKAP1, GLT1D1, GLT8D1, GMPS, GNPAT, GOLGA4, GPR15LG, GPR160, GPR39, GRAMD1C, GRINA, GTF2A1L, HADHA, HAGH, HAP1, HASPIN, HCFC2, HDAC1, HDGFL1, HEPACAM, HIPK4,
HNF1B, HOATZ, HRAS, HS3ST4, HSBP1, HSF5, HSPA4L, ICA1L, IFT122, IFT140, IFT38, IFT74, IFTAP, IL17RD, INCENP, INPP5E, IPO13, IQCH, ITGAE, ITPK1, IZUMO3, JPT1, KAT5, KATNAL1, KATNB1,
KBTBD11, KCNMB4, KCNQ3, KCTD9, KDM4D, KIAA0319L, KIF18B, KIF19, KIF3B, KIF9, KIZ, KLHDC3, KLHL25, KPNA2, KPNA6, KRABD3, LAMP1, LANCL2, LARP1B, LARP7, LDHA, LDHC, LETM2, LIG3, LIN7A,
LINC02610, LMBR1L, LMNTD2, LPCAT3, LRCH4, LRRC1, LRRC41, LRRC46, LRWD1, LYAR, LYPD4, LYZL1, MAEL, MAGI2, MAN2B2, MAPK8IP2, MARCHF10, MARCHF11, MCF2L, MCM7, MCOLN3, MCTS2, MED29, MEIG1, MFF,
MFSD11, MIPEP, MMEL1, MOCS3, MOK, MORN4, MPO, MS4A13, MSL1, MTCH2, MTMR9, MUC17, MUC6, MXRA8, MYCBPAP, MYL10, NAIF1, NAPA, NCAM1, NDRG3, NECTIN3, NIPBL, NKAPL, NKIRAS2, NLRP14,
NME7, NME8, NOP14, NOP9, NPAS3, NPHP1, NR6A1, NSMCE1, NTPCR, NUDT4, NUP188, NUP50, ODAD2, ODAD3, ODAD4, ODC1, OPTN, ORAI1, OSBPL10, OSCP1, OTUD7B, OVOL2, PACRG, PAK1IP1, PAN3,
PAPOLB, PARVG, PCF11, PDCD4, PDCL2, PDGFA, PDK2, PDZD9, PENK, PFKP, PFN4, PHC1, PHF7, PHOSPHO2, PIAS1, PIAS4, PIK3CD, PKDREJ, PKIG, PLA2G6, PLAAT1, PLAAT5, PLAC8L1, PLCB2, PLCD4,
PLEKHM2, PLPP1, PLXDC1, PNPLA2, POC1B, POLD3, POM121L2, POMT2, PPM1B, PPM1G, PPME1, PPP1R10, PPP1R1C, PPP1R9B, PPP2R1B, PPP2R5E, PPP3CC, PPP3R2, PPP6R1, PRMT7, PROCA1, PRR11, PSMC3, PSMD8, PSME4,
PTDSS2, PTEN, PTPDC1, QRICH2, RAB11FIP5, RAD23B, RAI14, RALGDS, RANBP6, RB1CC1, RDH11, RFC1, RFK, RFTN2, RGSL1, RIBC1, RNF125, RNF19A, RNF19B, RNF32, RNF40, ROPN1L, RPAP2, RPS27A, RSPH6A,
RSPH9, RUBCN, RUSC2, RUVBL2, RXFP2, SALL3, SAMD10, SAP130, SCCPDH, SCGN, SCMH1, SEL1L2, SERTAD2, SFMBT2, SGMS1, SH3GLB1, SHCBP1, SLC13A5, SLC22A16, SLC25A10, SLC25A39, SLC25A46, SLC26A8, SLC2A5, SLC2A8,
SLC30A3, SLC34A2, SLC35G6, SLC6A16, SLC8A2, SLC9B1, SLCO6A1, SLX4, SMARCA2, SMPD4, SNX1, SOX5, SPACA3, SPAG1, SPATA16, SPATA17, SPATA31G1, SPATA4, SPESP1, SPHKAP, SPINK2, SPMAP1, SPMAP2, SPOCD1, SPSB1,
SPTBN4, SRP9, SSMEM1, STK33, STK39, STKLD1, STON1, STRAP, STT3B, SUPT20H, SVIP, SYCE1, SYNDIG1L, TAFA3, TBC1D15, TBP, TBPL1, TCEA2, TCP1, TDRD6, TDRD7, TEKT1, TES, TESK1, TEX2,
TEX22, TEX47, TGFA, THOP1, THSD7B, TLCD1, TLN2, TMC1, TMCC1, TMDD1, TMEM120A, TMEM202, TMEM97, TMF1, TMOD2, TNFAIP2, TPGS2, TPI1, TPRN, TRIM24, TRIM27, TRIM69, TRPM4, TSGA10, TSNAXIP1,
TTBK2, TTC16, TTC29, TTC6, TTC9, TTLL13, TTLL6, TTLL7, TUB, TUBB4B, TUBD1, TULP4, TUT1, TXNDC8, TXNL4B, TXNRD3, UBAP2, UBE2U, UBL7, UCK2, UMODL1, USH2A, USP1, USP16, VDAC2,
VPS26A, VPS4A, VRK3, WAPL, WBP11, WDR12, WDR48, WDR53, WDR62, WDR88, WDTC1, WFDC3, XKR8, YLPM1, ZBTB42, ZBTB5, ZC3H3, ZDHHC5, ZMYND15, ZNF221, ZNF296, ZNF35, ZNF541, ZNF574, ZNF646,
ZNF654, ZNF8, ZNF830, ZNHIT2, ZNHIT3, ZPBP, ZPBP2, ZSCAN12, ZSCAN21, ZSCAN22, ZSWIM2

Gene list: GSE220600_1_v_2_clpp_mouse
control spermatocytes cell line primary male germ cells wt time pd 35 vs clpp cko spermatocytes cell line primary male germ cells knockout time pd 35 (RummaGEO, )
Study: GSE220600
Link: https://rummageo.com/term-search?q=GSE220600
